Organism: Homo sapiens
Source: Harmonizome dataset Tahoe Therapeutics Tahoe 100M Perturbation Atlas
Set type: drug perturbation
Association: gene-drug perturbation associations by differential expression of gene following drug perturbation
Measurement: gene expression by RNA-seq

Increased expression (100):
- GAPDH (glyceraldehyde-3-phosphate dehydrogenase)
- RPS3 (ribosomal protein S3)
- NFAT5 (nuclear factor of activated T cells 5)
- PRRC2C (proline rich coiled-coil 2C)
- PTMA (prothymosin alpha)
- AKAP12 (A-kinase anchoring protein 12)
- KANSL1 (KAT8 regulatory NSL complex subunit 1)
- ASPH (aspartate beta-hydroxylase)
- RACK1 (receptor for activated C kinase 1)
- HMGA2 (high mobility group AT-hook 2)
- MYOF (myoferlin)
- EGFR (epidermal growth factor receptor)
- KMT2E (lysine methyltransferase 2E (inactive))
- PSD3 (pleckstrin and Sec7 domain containing 3)
- SEC31A (SEC31 homolog A, COPII component)
- ERO1A (endoplasmic reticulum oxidoreductase 1 alpha)
- SCD (stearoyl-CoA desaturase)
- RPL4 (ribosomal protein L4)
- RPL12 (ribosomal protein L12)
- PRKCA (protein kinase C alpha)
- EIF1 (eukaryotic translation initiation factor 1)
- PHF21A (PHD finger protein 21A)
- FLNB (filamin B)
- ATP2B1 (ATPase plasma membrane Ca2+ transporting 1)
- RAB7A (RAB7A, member RAS oncogene family)
- HDAC9 (histone deacetylase 9)
- CDH13 (cadherin 13)
- TRIO (trio Rho guanine nucleotide exchange factor)
- NAV2 (neuron navigator 2)
- ACTG1 (actin gamma 1)
- DCBLD2 (discoidin, CUB and LCCL domain containing 2)
- FAM13A (family with sequence similarity 13 member A)
- TTC28 (tetratricopeptide repeat domain 28)
- TPD52 (tumor protein D52)
- SIK3 (SIK family kinase 3)
- MT2A (metallothionein 2A)
- NPAS2 (neuronal PAS domain protein 2)
- UBR5 (ubiquitin protein ligase E3 component n-recognin 5)
- SERPINE2 (serpin family E member 2)
- RPS14 (ribosomal protein S14)
- ENO1 (enolase 1)
- UBE3A (ubiquitin protein ligase E3A)
- NALF1 (NALCN channel auxiliary factor 1)
- P4HB (prolyl 4-hydroxylase subunit beta)
- RPS25 (ribosomal protein S25)
- SERPINE1 (serpin family E member 1)
- SENP5 (SUMO specific peptidase 5)
- NBEAL1 (neurobeachin like 1)
- TOMM20 (translocase of outer mitochondrial membrane 20)
- ZCCHC7 (zinc finger CCHC-type containing 7)
- SCFD2 (sec1 family domain containing 2)
- PPFIBP1 (PPFIB scaffold protein 1)
- FTL (ferritin light chain)
- ARID4B (AT-rich interaction domain 4B)
- SUPT3H (SPT3 homolog, SAGA and STAGA complex component)
- ANO6 (anoctamin 6)
- RPL5 (ribosomal protein L5)
- EIF3A (eukaryotic translation initiation factor 3 subunit A)
- TANC2 (tetratricopeptide repeat, ankyrin repeat and coiled-coil containing 2)
- EZR (ezrin)
- CD109 (CD109 molecule)
- SNTB1 (syntrophin beta 1)
- USP34 (ubiquitin specific peptidase 34)
- STC1 (stanniocalcin 1)
- CALU (calumenin)
- SLC6A6 (solute carrier family 6 member 6)
- DLG1 (discs large MAGUK scaffold protein 1)
- DPYSL2 (dihydropyrimidinase like 2)
- TTC3 (tetratricopeptide repeat domain 3)
- NPM1 (nucleophosmin 1)
- KCNMA1 (potassium calcium-activated channel subfamily M alpha 1)
- RPL23 (ribosomal protein L23)
- ATXN1 (ataxin 1)
- RPL35A (ribosomal protein L35a)
- SMYD3 (SET and MYND domain containing 3)
- KDM5B (lysine demethylase 5B)
- TPT1 (tumor protein, translationally-controlled 1)
- UBE3C (ubiquitin protein ligase E3C)
- GOLGA4 (golgin A4)
- RPL32 (ribosomal protein L32)
- ATP1B1 (ATPase Na+/K+ transporting subunit beta 1)
- CDC27 (cell division cycle 27)
- RPL37 (ribosomal protein L37)
- SUCO (SUN domain containing ossification factor)
- ELL2 (elongation factor for RNA polymerase II 2)
- COG5 (component of oligomeric golgi complex 5)
- CCNY (cyclin Y)
- ITGB1 (integrin subunit beta 1)
- FAF1 (Fas associated factor 1)
- KPNB1 (karyopherin subunit beta 1)
- ZMYND8 (zinc finger MYND-type containing 8)
- ARB2A (ARB2 cotranscriptional regulator A)
- TKT (transketolase)
- MSRB3 (methionine sulfoxide reductase B3)
- UACA (uveal autoantigen with coiled-coil domains and ankyrin repeats)
- LOC112694756 (uncharaterized LOC112694756)
- TOP1 (DNA topoisomerase I)
- APLP2 (amyloid beta precursor like protein 2)
- VMP1 (vacuole membrane protein 1)
- PGM3 (phosphoglucomutase 3)

Decreased expression (100):
LMO7, MCTP1, NKD1, PDE10A, MGAT5, ROBO2, MUC16, RTN4, ATP2C2, PEAK1, ZNF638, BACE2, KIF5B, EXT1, KYNU, NAMPT, PDE4D, ATOSA, PPP6R3, DDIT4, KDM6A, GRB10, CARD16, LMAN1, DENND1A,
COPB1, SEMA3C, LAMB3, GPCPD1, CEMIP2, PLK2, CXCL8, HIVEP2, SLC7A2, GNAQ, TUSC3, HSPD1, PTPN13, SPAG9, ZNF207, SAMD4A, HNRNPA2B1, PITPNC1, CDK19, SEPTIN7, CEMIP, STAT3, USP33, GCC2, UBR3,
RLF, RYBP, AKAP13, BRWD1, CTNNA1, PLSCR1, LAMC2, SLC7A11, ZNF292, ANTXR2, MAGI3, NHSL1, HELZ, WAPL, MCL1, KLF6, ANKHD1, AGO3, SRPK2, MTUS1, CAPN2, PDIA6, KIF13B, RERE, PTK2,
ILRUN, LSM14A, RANBP2, RB1CC1, AK1, NUP98, SP100, SEMA4B, CALR, SCAF4, KDM1A, RALGPS2, CNKSR3, SMG6, UBE2H, INTS6, JMJD1C, SAMD12, CYP3A5, PICALM, PDPK1, PABPC1, WDR1, CAMTA1, DDX60

Set: Nafamostat (mesylate)_NCI-H2122
Nafamostat (mesylate) perturbation in NCI-H2122 cell line (Tahoe Therapeutics)
